Modules of co-essential genes from genome-wide CRISPR screens of cancer cell lines (Wainberg and others, 2021)
Organism: Homo sapiens
Each line gives the genes, then the name.

ADRA1B, AFAP1L1, CBY3, DOK3, EIF4E1B, FABP6, GFPT2, GRM6, HK3, HMP19, MSX2, MXD3, PHYKPL, PRR7, RAB24, RASGEF1C, RUFY1, SOX30, SQSTM1, UIMC1, UNC5A, ZNF346, ZNF454, ZNF879 -> Module 1080 (enriched for SH2 domain binding)
CROCC, CYP21A2, GDF10, HLA-DOB, UGT1A3, UPP1, ZNF286B -> Module 1081
BCL11A, C3orf62, HLA-DPA1, MAN1C1, OR52I2 -> Module 1082 (enriched for peptide antigen binding)
C4orf3, DAB2, HLA-DPA1, HLA-DQA2, KRT72, PGR, TAL1 -> Module 1083 (enriched for integral component of lumenal side of endoplasmic reticulum membrane)
AANAT, AATK, ABCA8, ACE, AFMID, BCAS3, BTBD17, C17orf58, C17orf77, C17orf82, CACNG1, CACNG4, CACNG5, CARD14, CASKIN2, CBX2, CD300A, CD300LF, CDK3, CPSF4L, CSH2, CSHL1, CYB561, CYTH1, DNAI2, EFCAB3, ENDOV, ENGASE, FADS6, FBF1, FOXJ1, GALK1, GH2, GPR142, GPRC5C, GRIN2C, H3F3B, HID1, HLF, HN1, ITGB4, KCNH6, KCTD2, KIF19, LGALS3BP, LIMD2, MAP2K6, MAP3K3, MARCH10, METTL23, METTL2B, MFSD11, MIF4GD, MKS1, MRC2, NT5C, OR4D2, OTOP2, PLEKHM1, PPP1R27, PRKCA, PRR29, RAB37, RBFOX3, RHBDF2, RNFT1, SDK2, SEPT4, SLC16A6, SLC38A10, SMIM5, SPHK1, SSTR2, ST6GALNAC1, ST6GALNAC2, STRADA, TBX2, TEX2, TMEM104, TMEM235, TNRC6C, UBE2O, UNK, USH1G, WBP2, YPEL2, ZACN -> Module 1084 (enriched for positive regulation of JAK-STAT cascade)
HMG20B, JUN, NFIC, NFIX, PHF21A, PPAP2C, PTTG1IP -> Module 1085 (enriched for histone deacetylase activity)
ACBD3, ADAD1, BMP2K, CCDC148, CCRN4L, HMGN1, SAMD3, SERGEF -> Module 1086
BCL2, ECHS1, HMHA1, ITPK1, JAK3, LDLR, LDLRAP1, MCEMP1, PLAGL2, PYCR2, REEP4, SMARCD2, SPI1 -> Module 1087 (enriched for low-density lipoprotein particle clearance)
ARRDC1, C10orf128, GOLT1A, HMHB1, IDO1, PDCD1, TBC1D4 -> Module 1088
BAIAP3, C16orf13, C1QTNF8, CACNA1H, CCDC64B, CLCN7, CLDN6, CLUAP1, CORO7, DECR2, FAM173A, FBXL16, GLIS2, GNG13, HAGH, HAGHL, HBA1, HBQ1, HCFC1R1, HN1L, ITFG3, KREMEN2, LUC7L, METRN, MMP25, MSLN, MSRB1, NME3, NME4, NOXO1, PAQR4, PRR25, PRSS27, RAB26, RAB40C, RGS11, RHBDL1, RNF151, SPSB3, TMEM8A, TPSAB1, TPSG1, UNKL, WFIKKN1 -> Module 1089 (enriched for hydrogen peroxide catabolic process)
ARIH2, E2F8, HNRNPA1, SMARCAL1, UBE2F, ZNF71 -> Module 1090 (enriched for miRNA binding)
ANO9, HDAC5, HNRNPA1L2, MEGF8, SLC26A3 -> Module 1091 (enriched for negative regulation of smoothened signaling pathway)
HNRNPA2B1, KDM3B, NIPBL, PDS5B, PRR12, ZMYND11 -> Module 1092 (enriched for histone demethylase activity)
ARHGEF19, CDA, CELA2A, CLCN6, CLCNKA, CYP4Z1, ESPN, FAM131C, FAM76A, HNRNPCL1, LOC391003, LZIC, MMP23B, PRAMEF10, PRAMEF11, PRAMEF12, PRAMEF14, PRAMEF17, PRAMEF20, PRAMEF6, PRAMEF7, PRAMEF8 -> Module 1093 (enriched for negative regulation of cell differentiation)
ATMIN, DYNLL1, HNRNPF, JMJD6, PCBP1, PRPF40A, PSMF1, SON, SRRM2 -> Module 1094 (enriched for RNA metabolic process)
HNRNPH3, MAU2, PCBP2, SREK1, ZRANB2 -> Module 1095 (enriched for negative regulation of type I interferon production)
CDCA7, DEK, GMPR, HOXA4, SLC35E1, TBC1D26 -> Module 1096
CDK12, HOXB2, KCNK10, MOV10, TMEM11 -> Module 1097 (enriched for integral component of mitochondrial inner membrane)
ACSF2, ADAM11, ANKFN1, ARL17A, BCAS3, C17orf67, CACNA1G, CALCOCO2, CHAD, CUEDC1, EFCAB3, EPX, GDPD1, HOXB1, HOXB5, HOXB8, HOXB9, LIMD2, LRRC46, MKS1, MPO, MTMR4, MYCBPAP, NGFR, NME1, NXPH3, OR4D1, OR4D2, OSBPL7, PCTP, PLEKHM1, PNPO, PRAC1, PRR15L, RNFT1, RPS6KB1, RSAD1, SAMD14, SCPEP1, SCRN2, SEPT4, SGCA, SKAP1, SNX11, SP6, TBKBP1, TBX21, TEX2, WFIKKN2, YPEL2, ZNF652 -> Module 1098
ACADL, GSTO1, HOXD4, HPS3, IL17RB, NEURL1, OR51M1, TMEM175 -> Module 1099
ARL14EP, HPS5, OR2B11, TRAF6, UGT2A3 -> Module 1100 (enriched for bone resorption)
CAMP, GPR110, HR, SLC25A31, UBE2E1, UBR7, ZNF568 -> Module 1101 (enriched for transcription regulatory region sequence-specific DNA binding)
C12orf75, CXCL11, HRH1, IL21R, IL27, KLHL30, SEPT2, VAPA -> Module 1102 (enriched for neuron projection development)
DNAJC18, GLYAT, HRK, IL31RA, MTRNR2L1, RFESD -> Module 1103 (enriched for receptor antagonist activity)
C2orf69, GABRG3, HS6ST3, MERTK, NR2E1, STRA6, TIMP4 -> Module 1104 (enriched for retina development in camera-type eye)
BTNL9, F12, FLT4, HSBP1L1, MRGPRG, PRR7, RASGEF1C, TTC39A -> Module 1105
ACACA, AGPAT6, CERS2, CERS6, CHP1, ELOVL1, FASN, HLCS, HSD17B12, MARCH6, TECR, TMEM189, VKORC1L1 -> Module 1106 (enriched for fatty acid biosynthetic process)
BBS7, HLA-DQA2, HSD17B8, KANSL1, MYOZ2, TMEM218 -> Module 1107
CDC37L1, DNAJB6, HNRNPU, HSF1, HSF2, HSPA4, PCBP1 -> Module 1108 (enriched for heat shock protein binding)
AHR, AIP, ARNT, HSP90AB1, HSPA4, KLF6, MYL6, STIP1, TIPARP -> Module 1109 (enriched for Hsp90 protein binding)
C2orf76, CCDC91, CLEC7A, DNAJC18, ING4, KLRF2, LRRC70, OCLM, PLCL2, SAR1B, SH3GLB1, SLCO1B1, SLCO1B7, TAS2R19, TAS2R31, TAS2R50, ZNF354A -> Module 1110 (enriched for bile acid and bile salt transport)
B3GNT4, C22orf29, GLDC, HRK, HSPB8, USP30 -> Module 1111
C1orf109, DHX33, FXN, HSCB, HSPD1, HSPE1, IARS2, LETM1, LONP1, POP5, PTPMT1, RPP21, SPATA5L1, TAMM41, TIMM10, TRIAP1, WDR18 -> Module 1112 (enriched for response to unfolded protein)
ANGPTL4, C9orf40, FSTL1, HTR1D, PLXND1, RIMKLA, TRAK2, VENTX -> Module 1113
ABTB2, HIST3H2A, HSP90AA1, HSP90AB1, HTRA1, STIP1 -> Module 1114 (enriched for axon extension)
C6orf195, C6orf201, DUSP22, FAM217A, HUS1B, IRF4, WRNIP1, ZNF296 -> Module 1115
CPN2, ICAM5, LALBA, LRRC8D, SLC4A8, SPINK5 -> Module 1116 (enriched for anion transmembrane transport)
CCND2, CHUK, HERPUD1, ID2, IKBKB, IKZF3, IPO5, IRF4, MEF2C, NFKB1, POU2AF1, PRDM1, RC3H1, RELB, SMAD7, TCF12, TCF3, XBP1 -> Module 1117 (enriched for stress-activated MAPK cascade)
IDI1, OR4C11, OR4C15, OR4P4, OR4S2, PLEKHF2 -> Module 1118 (enriched for transmembrane signaling receptor activity)
C15orf65, CCNB2, DAPK2, EHD1, HOXB13, IFI6, MARK1, MNS1 -> Module 1119
